DLGAP3
Homo sapiens, Harmonizome dataset CM4AI KOLF21J CRISPRi Gene Perturbation Atlas

discs, large (Drosophila) homolog-associated protein 3.  (NCBI Entrez Gene Database, 58512)

Set type: gene perturbation
Association: gene-gene perturbation associations by differential expression of gene A following perturbation of gene B
Measurement: gene expression by RNA-seq

Increased expression (213):
CLDN9, LAPTM5, FAM90A26, PLEKHG7, SLC6A18, NR1H3, SELPLG, NYAP2, CSRP3, TNFRSF13B, TMEM212, SIX6, CFHR1, TLE4, KLHL31, FOXD1, FOXD2, ACOT1, DNMT3L, PRB1, USH1G, TAS2R5, TXLNB, SLC26A9, CD1A,
TAL2, BIRC3, UBE2U, CYP4F12, ABCG5, KCNE1, ANKK1, DRGX, PARD6B, DIRAS2, OLFM4, LRG1, IL22RA1, TMEM176B, AKR1C2, CTHRC1, FGL2, PCDHGB3, CXorf65, CEP295NL, SIGLEC5, CAPS, LOC124906892, RADX, H1-6,
HBG1, GBP6, MCHR1, HBG2, MYH7, MYH6, OR2T8, GUCY1A1, PLAAT2, PLPP4, OR9H1, FAM90A11, CPNE8-AS1, CD8B2, GNG5B, H4C14, IHO1, GSTT4, NFILZ, FMOD, APOBEC3H, TMPRSS3, APOBEC4, MIP, SLC45A2,
MYH13, BHLHA9, PHLPP2, IDO2, CBLN3, OLAH, AMY2A, GLP2R, SLC12A3, CEBPZOS, DOK7, REP15, LRRC71, SAMD11, OPN4, VCX3A, PCK1, GSC, GOLGA6L4, C16orf78, LMOD2, ACSM1, COX7B2, TMIGD3, OR52K1,
MECR, C9orf57, CEP112, SERINC4, C8orf89, FBXO40, ABCA10, SLITRK1, PPEF2, FITM1, CHRM1, PAG1, APOD, HMGCS2, CAMK2B, LCN9, CGB7, KRT222, S100Z, MAMDC4, FAM209A, RSPH10B, DRD5, CERKL, RAB40C,
LOC124905976, BRDT, EBF2, MUCL1, KCNJ15, CHAT, CD84, MYADML2, ISLR2, CD3D, RBP4, GPT, FAIM2, SLC10A5, MGP, TMEM132C, GAD2, CCDC170, DLGAP4, SP5, CYP27B1, GSDMC, ZAP70, UBXN10, CTSS,
DUOXA1, CIB3, AGBL4, EIF3CL, TG, ZC3H12D, SLX1B, MST1R, TMEM215, FOXG1, PIP, MYOZ2, MORN5, C7orf33, SYNGR4, ANKRD30B, GALR2, CYB561A3, DENND4A, SP3, PHF7, ELOVL4, SLC60A2, TXK, MYL5,
SLC23A1, SMIM15, NTRK2, MTTP, TUBA4B, BATF2, ATAD1, GALNTL6, MNX1, XRCC1, SHLD1, TMEM171, SATB2, SLC20A1, B4GALT6, PTGR3, MICAL2, ADGRA3, SEC22C, TMC6, FANCD2OS, IGSF9, UBE2D4, UTP25, ACYP2,
PROS1, JCAD, SUN1, FMNL1, DNAJC9, TFIP11, CCDC194, DMC1, AFG2B, ZNF782, ATF7IP, ST13, TBX19

Decreased expression (128):
- DCDC2 (doublecortin domain containing 2)
- SLC22A15 (solute carrier family 22 member 15)
- IRX4 (iroquois homeobox 4)
- LOC390937
- LRRTM1 (leucine rich repeat transmembrane neuronal 1)
- CSTF1 (cleavage stimulation factor subunit 1)
- TGM1 (transglutaminase 1)
- ACAN (aggrecan)
- GDA (guanine deaminase)
- RPS16 (ribosomal protein S16)
- CCR6 (C-C motif chemokine receptor 6)
- SLC22A25 (solute carrier family 22 member 25)
- GLRX (glutaredoxin)
- ACP6 (acid phosphatase 6, lysophosphatidic)
- SIM2 (SIM bHLH transcription factor 2)
- BMP4 (bone morphogenetic protein 4)
- UPK3B (uroplakin 3B)
- CNN3 (calponin 3)
- APLN (apelin)
- GPR26 (G protein-coupled receptor 26)
- SLC25A48 (solute carrier family 25 member 48)
- GADL1 (GAD like acidic amino acid decarboxylase 1)
- B3GALNT1 (beta-1,3-N-acetylgalactosaminyltransferase 1 (Globoside blood group))
- IL5RA (interleukin 5 receptor subunit alpha)
- OSGIN1 (oxidative stress induced growth inhibitor 1)
- ZNF324 (zinc finger protein 324)
- OXCT1 (3-oxoacid CoA-transferase 1)
- SPINK6 (serine peptidase inhibitor Kazal type 6)
- FAM229A (family with sequence similarity 229 member A)
- ADGRE5 (adhesion G protein-coupled receptor E5)
- MS4A4E (membrane spanning 4-domains A4E)
- OVOL3 (ovo like zinc finger 3)
- ZCCHC24 (zinc finger CCHC-type containing 24)
- SPINK9 (serine peptidase inhibitor Kazal type 9)
- CLEC4G (C-type lectin domain family 4 member G)
- PPP1R14C (protein phosphatase 1 regulatory inhibitor subunit 14C)
- ATP2B3 (ATPase plasma membrane Ca2+ transporting 3)
- MRPS35 (mitochondrial ribosomal protein S35)
- CLDN14 (claudin 14)
- AHI1 (Abelson helper integration site 1)
- TNFRSF11B (TNF receptor superfamily member 11b)
- PLA2G12A (phospholipase A2 group XIIA)
- NOTCH3 (notch receptor 3)
- PLAAT4 (phospholipase A and acyltransferase 4)
- BCL9 (BCL9 transcription coactivator)
- RSPH9 (radial spoke head component 9)
- GSTT2B (glutathione S-transferase theta 2B)
- RPH3AL (rabphilin 3A like (without C2 domains))
- SERPIND1 (serpin family D member 1)
- CPO (carboxypeptidase O)
- PSMB1 (proteasome 20S subunit beta 1)
- NCR3LG1 (natural killer cell cytotoxicity receptor 3 ligand 1)
- GP1BA (glycoprotein Ib platelet subunit alpha)
- IL27RA (interleukin 27 receptor subunit alpha)
- TMEM53 (transmembrane protein 53)
- GLI4 (GLI family zinc finger 4)
- SHOX2 (SHOX homeobox 2)
- PCDHA9 (protocadherin alpha 9)
- NAIP (NLR family apoptosis inhibitory protein)
- EIF3E (eukaryotic translation initiation factor 3 subunit E)
- CDKL5 (cyclin dependent kinase like 5)
- NOS2 (nitric oxide synthase 2)
- RPL18A (ribosomal protein L18a)
- CEP68 (centrosomal protein 68)
- MRPL3 (mitochondrial ribosomal protein L3)
- TPT1 (tumor protein, translationally-controlled 1)
- ATP6V0C (ATPase H+ transporting V0 subunit c)
- MAGEL2 (MAGE family member L2)
- MMP28 (matrix metallopeptidase 28)
- GJA5 (gap junction protein alpha 5)
- KIF1C-AS1 (KIF1C antisense RNA 1)
- SCARA5 (scavenger receptor class A member 5)
- C1QTNF12 (C1q and TNF related 12)
- FOXO3B (forkhead box O3B)
- HILPDA (hypoxia inducible lipid droplet associated)
- WBP1 (WW domain binding protein 1)
- ATP1B3 (ATPase Na+/K+ transporting subunit beta 3)
- PACRG (parkin coregulated)
- EXOSC7 (exosome component 7)
- SHMT2 (serine hydroxymethyltransferase 2)
- NHS (NHS actin remodeling regulator)
- EPCAM (epithelial cell adhesion molecule)
- MARCHF3 (membrane associated ring-CH-type finger 3)
- AFMID (arylformamidase)
- NOM1 (nucleolar protein with MIF4G domain 1)
- ZNF473 (zinc finger protein 473)
- SDCBP (syndecan binding protein)
- ZNF345 (zinc finger protein 345)
- CHAC1 (ChaC glutathione specific gamma-glutamylcyclotransferase 1)
- SRI (sorcin)
- PCYT1B (phosphate cytidylyltransferase 1B, choline)
- G3BP2 (G3BP stress granule assembly factor 2)
- ABLIM3 (actin binding LIM protein family member 3)
- RBX1 (ring-box 1)
- PLEKHH2 (pleckstrin homology, MyTH4 and FERM domain containing H2)
- TSLIG2 (tRNA splicing ligase complex subunit 2)
- PPM1M (protein phosphatase, Mg2+/Mn2+ dependent 1M)
- ZNF597 (zinc finger protein 597)
- ARHGAP1 (Rho GTPase activating protein 1)
- MLXIPL (MLX interacting protein like)
- ANKRD9 (ankyrin repeat domain 9)
- ATP5PD (ATP synthase peripheral stalk subunit d)
- KIAA1586 (KIAA1586)
- CPZ (carboxypeptidase Z)
- DCST2 (DC-STAMP domain containing 2)
- SHC1 (SHC adaptor protein 1)
- METTL4 (methyltransferase 4, N6-adenosine)
- ZNF672 (zinc finger protein 672)
- PSMD9 (proteasome 26S subunit, non-ATPase 9)
- PIGP (phosphatidylinositol glycan anchor biosynthesis class P)
- NUP188 (nucleoporin 188)
- APIP (APAF1 interacting protein)
- KDSR (3-ketodihydrosphingosine reductase)
- SLC35B2 (solute carrier family 35 member B2)
- PRKCE (protein kinase C epsilon)
- CCDC160 (coiled-coil domain containing 160)
- TTPA (alpha tocopherol transfer protein)
- ODAD2 (outer dynein arm docking complex subunit 2)
- DKC1 (dyskerin pseudouridine synthase 1)
- SAMD10 (sterile alpha motif domain containing 10)
- RNF113A (ring finger protein 113A)
- ANK2 (ankyrin 2)
- DNAJB2 (DnaJ heat shock protein family (Hsp40) member B2)
- FAM162A (family with sequence similarity 162 member A)
- UBXN4 (UBX domain protein 4)
- SHD (Src homology 2 domain containing transforming protein D)
- PLA2R1 (phospholipase A2 receptor 1)
- SIN3A (SIN3 transcription regulator family member A)
